# CPC019 A375 6H-BRD-K51454562-10.0

Organism: Homo sapiens
Source: Enrichr library LINCS L1000 Chem Pert
Set type: genes differentially expressed after treatment with a drug or compound
Resource: https://clue.io/

Up-regulated or higher (33):
- TM4SF1 (transmembrane 4 L six family member 1)
- EXOSC4 (exosome component 4)
- EID1 (EP300 interacting inhibitor of differentiation 1)
- CLCNKB (chloride voltage-gated channel Kb)
- RPA2 (replication protein A2)
- DDR2 (discoidin domain receptor tyrosine kinase 2)
- RABEPK (Rab9 effector protein with kelch motifs)
- PSMD10 (proteasome 26S subunit, non-ATPase 10)
- ADAM28 (ADAM metallopeptidase domain 28)
- PPP2R5D (protein phosphatase 2 regulatory subunit B'delta)
- CDC42BPA (CDC42 binding protein kinase alpha)
- CALCRL (calcitonin receptor like receptor)
- ACAA2 (acetyl-CoA acyltransferase 2)
- ATP6V0E1 (ATPase H+ transporting V0 subunit e1)
- ZNF10 (zinc finger protein 10)
- DTNA (dystrobrevin alpha)
- AOX1 (aldehyde oxidase 1)
- ANAPC5 (anaphase promoting complex subunit 5)
- BRD3OS (BRD3 opposite strand)
- CYP39A1 (cytochrome P450 family 39 subfamily A member 1)
- MELK (maternal embryonic leucine zipper kinase)
- ITGA4 (integrin subunit alpha 4)
- BTBD7 (BTB domain containing 7)
- HSPH1 (heat shock protein family H (Hsp110) member 1)
- GNL3L (G protein nucleolar 3 like)
- NFIB (nuclear factor I B)
- DTL (denticleless E3 ubiquitin protein ligase adapter)
- ATF2 (activating transcription factor 2)
- ACHE (acetylcholinesterase (Yt blood group))
- MRM2 (mitochondrial rRNA methyltransferase 2)
- OSBPL7 (oxysterol binding protein like 7)
- INO80B (INO80 complex subunit B)
- CNDP2 (carnosine dipeptidase 2)

Down-regulated or lower (23):
- OPRM1 (opioid receptor mu 1)
- COPZ1 (coat protein complex I subunit zeta 1)
- KYAT3 (kynurenine aminotransferase 3)
- HCG4B (HLA complex group 4B)
- APOE (apolipoprotein E)
- TMT1A (thiol methyltransferase 1A)
- ARHGAP28 (Rho GTPase activating protein 28)
- CCHCR1 (coiled-coil alpha-helical rod protein 1)
- MLEC (malectin)
- LAMB4 (laminin subunit beta 4)
- BDH2 (3-hydroxybutyrate dehydrogenase 2)
- CR2 (complement C3d receptor 2)
- ACAA2 (acetyl-CoA acyltransferase 2)
- KLF3-AS1 (KLF3 antisense RNA 1)
- IFT81 (intraflagellar transport 81)
- PKLR (pyruvate kinase L/R)
- IKBKB (inhibitor of nuclear factor kappa B kinase subunit beta)
- HUS1 (HUS1 checkpoint clamp component)
- ASXL2 (ASXL transcriptional regulator 2)
- CDC14A (cell division cycle 14A)
- DYRK1B (dual specificity tyrosine phosphorylation regulated kinase 1B)
- ASAP3 (ArfGAP with SH3 domain, ankyrin repeat and PH domain 3)
- DNAI2 (dynein axonemal intermediate chain 2)
